Organism: Homo sapiens
Source: Harmonizome dataset LINCS L1000 CMAP Chemical Perturbation Consensus Signatures
Set type: small molecule perturbation
Association: gene-small molecule associations by differential expression of gene following small molecule perturbation
Measurement: gene expression by L1000 assay

Increased expression (50):
NFKB2, PLSCR1, CISD1, HLA-DMA, BRCA1, TIMM22, EML1, EGR1, PRPF40A, SLC6A20, CBR3, EPOR, PROS1, SOAT1, ZNF83, MUC16, SRSF6, PDZD8, ID4, MAP3K3, KBTBD4, FZD1, JMJD1C, SIRT3, ZNF334,
ADAM10, EMILIN2, FFAR2, HLA-DRB6, ZNF432, DOK5, ZNF217, TTI1, STX11, NEK11, CYP11B1, MCM5, DNM1, ALOX5, CD83, CYP4B1, TLR4, RABL3, NR4A2, CCNE1, RSU1, CFI, ITGB1, LILRP2, SCGB1D1

Decreased expression (39):
- CRK (CRK proto-oncogene, adaptor protein)
- ITGAE (integrin subunit alpha E)
- TNIP1 (TNFAIP3 interacting protein 1)
- SCAF11 (SR-related CTD associated factor 11)
- ACAT2 (acetyl-CoA acetyltransferase 2)
- TPD52 (tumor protein D52)
- NIPAL2 (NIPA like domain containing 2)
- HILPDA (hypoxia inducible lipid droplet associated)
- DNAJC1 (DnaJ heat shock protein family (Hsp40) member C1)
- SPATS2 (spermatogenesis associated serine rich 2)
- CHRNB1 (cholinergic receptor nicotinic beta 1 subunit)
- RMND1 (required for meiotic nuclear division 1 homolog)
- ZKSCAN1 (zinc finger with KRAB and SCAN domains 1)
- P2RX5 (purinergic receptor P2X 5)
- FUT6 (fucosyltransferase 6)
- TOX3 (TOX high mobility group box family member 3)
- CDC20 (cell division cycle 20)
- NVL (nuclear VCP like)
- NABP2 (nucleic acid binding protein 2)
- CXCL9 (C-X-C motif chemokine ligand 9)
- MYBPH (myosin binding protein H)
- GUCA2A (guanylate cyclase activator 2A)
- VDAC1 (voltage dependent anion channel 1)
- QRSL1 (glutaminyl-tRNA amidotransferase subunit QRSL1)
- CCR2 (C-C motif chemokine receptor 2)
- NFE2L1 (NFE2 like bZIP transcription factor 1)
- ZMAT3 (zinc finger matrin-type 3)
- BEST2 (bestrophin 2)
- ELP5 (elongator acetyltransferase complex subunit 5)
- PRMT8 (protein arginine methyltransferase 8)
- RAB29 (RAB29, member RAS oncogene family)
- LRRC75B (leucine rich repeat containing 75B)
- PALLD (palladin, cytoskeletal associated protein)
- NOS1 (nitric oxide synthase 1)
- HK2 (hexokinase 2)
- DBT (dihydrolipoamide branched chain transacylase E2)
- FAM32A (family with sequence similarity 32 member A)
- ANKRD40CL (ANKRD40 C-terminal like)
- GUCA2B (guanylate cyclase activator 2B)

Gene list: BRD-K88684430
